Set: AD-89-ID99_1uM
Species: Homo sapiens
Database: Harmonizome dataset NIBR DRUG-seq U2OS MoA Box Gene Expression Profiles
Description: Dose=1uM, Furosemide [USAN:USP:INN:BAN:JAN], Antidiuretic targeting CA1, CA4, CA5A, TPMT, CA5B (Novartis, 3440)
Link: https://pubchem.ncbi.nlm.nih.gov/compound/3440
Set type: drug perturbation
Association: gene-drug perturbation associations by differential expression of gene following drug perturbation
Measurement: gene expression by RNA-seq

Increased expression (3):
- FKBP1A (FKBP prolyl isomerase 1A)
- LGALS1 (galectin 1)
- SERP1 (stress associated endoplasmic reticulum protein 1)

Decreased expression (3):
- ARL8B (ARF like GTPase 8B)
- MB21D2 (Mab-21 domain containing 2)
- ZNF451 (zinc finger protein 451)
